Organism: Homo sapiens
Source: Harmonizome dataset CMAP Signatures of Differentially Expressed Genes for Small Molecules
Set type: small molecule perturbation
Association: gene-small molecule associations by differential expression of gene following small molecule perturbation
Measurement: gene expression by microarray

Increased expression (99):
ACVR2A, ADARB1, AGFG1, AHCYL2, ANKRD36, ANXA2, ANXA2P2, APBA2, APOBEC3C, ATXN7L3B, BCL3, BICRA, C8orf44, CANT1, CCL20, CCNT1, CCPG1, CD86, CDK14, CDKN2C, CNTFR, CNTNAP1, DDX17, DIP2C, EFNB3,
ELK1, EPOR, FAM13A, FSCN1, FTH1, FTH1P5, GLIPR1, GOLGA2, GPR183, GPSM2, GSK3A, H2BC12, HAUS6, HDAC5, HEG1, HFE, HTR6, ID2, IL18RAP, IL1RN, IQGAP1, IRF4, JUN, KAZALD1, KIFC1,
KLF13, LILRB1, LPP, M6PR, MAP2K4, MIER2, MT1HL1, MYO1C, NDE1, NPEPPS, NR4A2, NR4A3, NT5E, OLR1, ORC4, OVGP1, PDE4B, PHACTR2, PNOC, POLD4, PPP1R10, PPP1R16B, PRKAG2, PRMT2, RAB5C,
RETREG1, RNASEL, ROBO4, RP2, RPL7, SAT1, SDC2, SEC23IP, SECISBP2L, SETD2, SIRT6, SLC16A10, SOD2, SRSF7, TNFAIP2, TPI1, TPM4, TRA, TSPYL2, TTC28, TWF1, UBL3, VPS26C, YARS2

Decreased expression (97):
- ACADM (acyl-CoA dehydrogenase medium chain)
- ADGRA3 (adhesion G protein-coupled receptor A3)
- ANAPC2 (anaphase promoting complex subunit 2)
- AP1G1 (adaptor related protein complex 1 subunit gamma 1)
- APEX2 (apurinic/apyrimidinic endodeoxyribonuclease 2)
- ATP5MC1 (ATP synthase membrane subunit c locus 1)
- ATXN2 (ataxin 2)
- BLMH (bleomycin hydrolase)
- BMS1 (BMS1 ribosome biogenesis factor)
- C8orf33 (chromosome 8 open reading frame 33)
- CCL2 (C-C motif chemokine ligand 2)
- CCL4 (C-C motif chemokine ligand 4)
- CCNA1 (cyclin A1)
- CD69 (CD69 molecule)
- CETN2 (centrin 2)
- CHAC1 (ChaC glutathione specific gamma-glutamylcyclotransferase 1)
- CLTCL1 (clathrin heavy chain like 1)
- CTDNEP1 (CTD nuclear envelope phosphatase 1)
- EGR1 (early growth response 1)
- EIF4EBP1 (eukaryotic translation initiation factor 4E binding protein 1)
- EMG1 (EMG1 N1-specific pseudouridine methyltransferase)
- ERCC2 (ERCC excision repair 2, TFIIH core complex helicase subunit)
- FAAP100 (FA core complex associated protein 100)
- FCGR2B (Fc gamma receptor IIb)
- GIMAP6 (GTPase, IMAP family member 6)
- GUF1 (GTP binding elongation factor GUF1)
- GUSBP3 (GUSB pseudogene 3)
- HRAS (HRas proto-oncogene, GTPase)
- IP6K2 (inositol hexakisphosphate kinase 2)
- KBTBD11 (kelch repeat and BTB domain containing 11)
- LOC642236
- MAK16 (MAK16 homolog)
- MAPKBP1 (mitogen-activated protein kinase binding protein 1)
- MDN1 (midasin AAA ATPase 1)
- MEST (mesoderm specific transcript)
- MRPL12 (mitochondrial ribosomal protein L12)
- MYC (MYC proto-oncogene, bHLH transcription factor)
- NAT10 (N-acetyltransferase 10)
- NIPA2 (NIPA magnesium transporter 2)
- NOTCH1 (notch receptor 1)
- ODC1 (ornithine decarboxylase 1)
- PARP1 (poly(ADP-ribose) polymerase 1)
- PCYT2 (phosphate cytidylyltransferase 2, ethanolamine)
- PFAS (phosphoribosylformylglycinamidine synthase)
- PHLDA3 (pleckstrin homology like domain family A member 3)
- PIGN (phosphatidylinositol glycan anchor biosynthesis class N)
- PIK3C2B (phosphatidylinositol-4-phosphate 3-kinase catalytic subunit type 2 beta)
- PISD (phosphatidylserine decarboxylase)
- POLE (DNA polymerase epsilon, catalytic subunit)
- POLR3K (RNA polymerase III subunit K)
- PPAN (peter pan homolog)
- PPP6R1 (protein phosphatase 6 regulatory subunit 1)
- PSAT1 (phosphoserine aminotransferase 1)
- PSMB5 (proteasome 20S subunit beta 5)
- PSTPIP2 (proline-serine-threonine phosphatase interacting protein 2)
- PTPRCAP (protein tyrosine phosphatase receptor type C associated protein)
- PUS1 (pseudouridine synthase 1)
- RAB1B (RAB1B, member RAS oncogene family)
- RPIA (ribose 5-phosphate isomerase A)
- RPUSD2 (RNA pseudouridine synthase domain containing 2)
- RRS1 (regulator of ribosome synthesis 1)
- RWDD2B (RWD domain containing 2B)
- S100A9 (S100 calcium binding protein A9)
- SDAD1 (SDA1 domain containing 1)
- SDF2L1 (stromal cell derived factor 2 like 1)
- SEH1L (SEH1 like nucleoporin)
- SEMA4A (semaphorin 4A)
- SEMA4D (semaphorin 4D)
- SERTAD3 (SERTA domain containing 3)
- SETMAR (SET and mariner transposase domain methyltransferase)
- SLC1A5 (solute carrier family 1 member 5)
- SLC25A22 (solute carrier family 25 member 22)
- SLIRP (SRA stem-loop interacting RNA binding protein)
- STARD8 (StAR related lipid transfer domain containing 8)
- SUPT16H (SPT16 homolog, facilitates chromatin remodeling subunit)
- TERT (telomerase reverse transcriptase)
- TIAM2 (TIAM Rac1 associated GEF 2)
- TINF2 (TERF1 interacting nuclear factor 2)
- TM2D3 (TM2 domain containing 3)
- TMEM147 (transmembrane protein 147)
- TNF (tumor necrosis factor)
- TRIB3 (tribbles pseudokinase 3)
- TSEN2 (tRNA splicing endonuclease subunit 2)
- TSLIG3A (tRNA splicing ligase complex subunit 3A)
- TTC1 (tetratricopeptide repeat domain 1)
- TUBA1A (tubulin alpha 1a)
- TUBA4A (tubulin alpha 4a)
- TUBB3 (tubulin beta 3 class III)
- TUBB4B (tubulin beta 4B class IVb)
- TUSC2 (tumor suppressor 2, mitochondrial calcium regulator)
- UBIAD1 (UbiA prenyltransferase domain containing 1)
- USP6 (ubiquitin specific peptidase 6)
- WDR43 (WD repeat domain 43)
- WDR82 (WD repeat domain 82)
- ZNF136 (zinc finger protein 136)
- ZNF226 (zinc finger protein 226)
- ZNRD2 (zinc ribbon domain containing 2)

Set: albendazole-1547
